Organism: Homo sapiens
Source: Harmonizome dataset CM4AI KOLF21J CRISPRi Gene Perturbation Atlas
Set type: gene perturbation
Association: gene-gene perturbation associations by differential expression of gene A following perturbation of gene B
Measurement: gene expression by RNA-seq

Increased expression (247):
TBX1 C1QL2 IRF8 SYT15 SLC46A3 FAM209B PCDH8 TBC1D3L APOBEC1 HGF PRND KNG1 CRX UNC13C MAP3K7CL THEMIS PNLDC1 VTCN1 OVOL1 LTB LIPH KCNA6 TMEM184A ZC3H11A SLC38A3
TMEM176A PRICKLE4 NPAP1 WDR87 SLC26A1 ROBO4 CPLX1 SLFN14 HEATR9 SPINK6 KRT20 CASP4 RASSF10 ASB4 KHDC3L OCM2 CCDC38 NPIPA3 GNRH2 KLLN LDHC MYL4 LRRC10B C1orf141 CXCL2
OR2J2 ESX1 TYRP1 CEP295NL ASB17 TUBB8 DIRAS2 GIMAP4 DEFB106B KCNU1 SLC5A9 SPMAP1 YIPF7 ST6GALNAC2 CCER2 SCEL SMLR1 PROX2 MYPN TBX10 ZNF705D GBP3 SEPTIN14 ODAD1 CPNE8-AS1
NHERF4 OOSP4B PEAK3 CBY2 H2BC3 GUCY1A1 CPHXL2 DERPC ATP4B F5 NHLRC4 HAPLN2 ANXA10 CLIP4 TEX101 DTHD1 GBP4 PDE6C NR1H4 BHLHA9 TMEM276-ZFTRAF1 PGC GATA4 MS4A3 CCDC42
OR13H1 ZAR1L IL7R SAMD11 C7 PIWIL3 SLC6A1 HCRT CLEC4D PCDHGA3 OR3A1 APBB1IP RUFY4 LYL1 CSF3R ISL2 RGR USP17L7 FITM1 RAB40AL MT1M KLK2 OR9Q1 SMIM22 PMP2
CEBPE OR9A4 DEFB107B SMIM23 ERICH6B CH25H CD53 KCNK4 GNA15 KRT3 TFAP2A VHLL SLC6A13 FBXO39 RERGL SAMD5 KCNA1 ANKRD30A ESPNL CASQ2 AMIGO3 CPN2 HPGDS GJB6 OPALIN
AGXT SMPD1 PHACTR3 CYP4A22 TMEM132C IGIP MSMP FOXG1 TMEM86A ASAH2 CD80 NLRP14 PRAP1 KCNV1 SLC51B SCNN1B RTN4RL1 OTOP3 CTRB1 TMPPE BANF2 IL18R1 CPT2 AOC2 TRDMT1
EFCAB6 MAP3K1 SMPDL3A RAD18 TMEM168 ARHGEF33 SPECC1 CRY1 GLT8D2 KDM2B SDK1 HEATR5A KCNIP2 MIA2 PRR7 ID4 DEFB131B MFAP1 STAG2 LARS2 TACC3 MFSD6L AGAP2 GK5 ZNF750
TNFRSF10B GOLGA8H CCDC57 COL16A1 PANO1 PROC FAM78A LHX6 BNC1 EHD2 CCR6 PITX3 RAB11FIP2 NPIPB13 TBKBP1 PAK3 NPIPA5 SMAP1 UROS CCNI2 CSNK2A3 SLC60A1 SRPK1 ZNF250 CERS1
SKA3 RALB RPRD2 TBC1D1 UGGT2 A1BG FBXW11 CCDC14 PRDM5 NSMCE2 HINFP GPC3 CAPRIN1 SYCE1L TPGS2 SNX27 LIN7A U2AF1L4 MPPED2 FAM13B XKR9 PLSCR2

Decreased expression (123):
MOB3C KCNK15 FAM229A CLUL1 CRYZL1 CLEC4C TNC LAMP3 PCDHGB2 BTC SLC39A5 COL18A1 PRAM1 CMPK2 SFTPD PTGER1 RPL3L RGPD4 LPO CD22 TPPP FAM161B TNFSF4 NPSR1 SLC22A13
POU4F1 RDH13 GLB1L2 EVI2A PRDM6 KLRF1 NR1I3 TBXA2R CARD18 LOC107986837 FAM47E AGFG2 ALOX12B WDR31 TOGARAM2 TDRD7 SLC2A8 ZNF324 RAC3 SLC39A1 NDUFA3 KCNQ3 EEF1B2 TUBB4B SYCE2
NUP43 SNAI3 CYRIA PTPMT1 CD226 NOXRED1 WLS MST1R ADAMTS15 C12orf57 TMEM161B HINT1 PSMD7 RDH5 TGM2 CHCT1 MINAR1 CISH ZNF285 CATSPERZ CYP2C18 GPR171 HNRNPDL KCTD12 BTBD2
CR1L DEF8 NLRC5 ARHGEF16 BMX LRP3 SLC25A26 HSD17B1 UBE2J2 LCN10 PTPN22 RIOK3 IFI6 AFP NADSYN1 GARS1 CDH3 PELO MTSS2 BHLHE41 CD9 RIGI GPX7 MIF4GD NR2C2
FRS3 MYRFL DDT KLK8 PALD1 ADSS2 PIWIL4 ARCN1 ZNF124 FDFT1 SELENOM LYPLA2 ARMCX6 RPLP2 CLASP2 HAUS4 H2AC13 TENT5B SLC39A3 SAV1 PPP2R1B MYBL2 SAMTOR

Set: PDK1
pyruvate dehydrogenase kinase, isozyme 1. Pyruvate dehydrogenase (PDH) is a mitochondrial multienzyme complex that catalyzes the oxidative decarboxylation of pyruvate and is one of the major enzymes responsible for the regulation of homeostasis of carbohydrate fuels in mammals. The enzymatic activity is regulated by a phosphorylation/dephosphorylation cycle. Phosphorylation of PDH by a specific pyruvate dehydrogenase kinase (PDK) results in inactivation. Multiple alternatively spliced transcript variants have been found for this gene. [provided by RefSeq, Jun 2013] (NCBI Entrez Gene Database, 5163)
